LJP005 HA1E 24H-WH-4-025-10
Homo sapiens, Enrichr library LINCS L1000 Chem Pert

Set type: genes differentially expressed after treatment with a drug or compound
Resource: https://clue.io/

Up-regulated or higher (88):
A2M, ADA2, ADH1B, ADH1C, AKR1C1, AKR1C2, ALDH3A2, ALDH5A1, ANGPTL2, ARHGAP32, ARL4C, ASPN, ATP2B2, BCL11A, BLNK, C6, CA2, CAMK2N1, CBS, CD9, CEP70, CHI3L1, CLEC11A, CXCR4, DENND1B,
EPHA4, ESR1, FAM107A, FGFR2, FMO3, FRY, FXYD6, FZD5, GFAP, GPNMB, HLA-DQB1, HMOX1, HSD17B6, IDS, IGHD, IGHM, IGKV1-5, IGKV4-1, IGL, IGLJ3, INSR, KDM5D, KIF1A, LAMP3, LGALS3,
MMP9, MT1E, MT1F, NOTCH3, NQO1, PCDH17, PEG3, PLVAP, PTN, PTPRC, RABGAP1L, RAP1GAP, RARRES2, RASGRP1, RCAN2, RGS5, RIMS3, S100A8, SCG5, SERPINF1, SPARCL1, SPRY1, SQSTM1, SST, TDO2,
TF, TFAP2A, TMT1A, TNNT1, TPBG, TRAF3IP2, TRIM36, TYROBP, VEGFA, VSNL1, ZIC1, ZNF423, ZNF91

Down-regulated or lower (83):
ACLY, ALCAM, ALDH1A1, ALDH1A3, AMD1, ANXA5, AQP3, ARHGAP29, BICC1, BNIP3, CAPZB, CAVIN1, CBX1, CD24, CD59, CDC42, CDKN1C, CDKN2A, CEACAM5, COCH, CTNNAL1, CXCL12, CYP1B1, DKK1, DLC1,
EFEMP1, ENO1, FABP5, FBN1, FLNB, FN1, FSTL1, FXYD2, GLIPR1, GLS, GNG11, GTF2H5, HOXA10, IGFBP3, IGFBP4, IL6ST, JPT2, KRT10, LAMB1, LAMC1, LAPTM4B, MALL, MARCKS, MARCKSL1, MYCBP,
NEDD9, ODC1, PAICS, PDGFC, PDLIM2, PHB1, PLAT, PRSS23, RBPMS, RHOA, RRS1, S100A10, SEPTIN11, SEPTIN2, SERPINE1, SERPINE2, SKIC8, SLC26A2, SLC5A6, TAX1BP3, TBC1D4, TFPI, TFPI2, TGFBI, TGFBR2,
TGM2, TLE4, TM4SF1, TPM1, TSPAN4, TUBB4B, XIST, YWHAQ
